systemic lupus erythematosus DOID-9074 human GSE55447 sample 1078
Homo sapiens, Enrichr library Disease Perturbations from GEO

Study: GSE55447
Set type: genes differentially expressed in disease samples or models against controls
Resource: http://www.ncbi.nlm.nih.gov/geo/

Up-regulated or higher (242):
MAL, MIR125B2, TBC1D7, HAVCR2, S100A8, NOP14-AS1, TIGD1, PRKCI, ABCA8, LINC00636, ZNF329, DLGAP4-AS1, NFYC-AS1, MFF, COA5, ITGA9, CDK9, MOV10, C10orf88, UTP15, FN3K, ZNF34, ADCK1, MIS18BP1, AGO4,
FAM149B1, NOD1, MICU1, TMOD4, KLHL2, PARP15, DHDDS, POLD4, DBNDD2, TYW3, FBXW9, TBC1D13, MTG1, ABCC4, CUTC, CHD2, PPM1E, ABCB1, CLYBL, CDC20, RAB13, MEA1, SLC29A3, MYO1F, MFSD12,
NEU1, CCDC102A, SMAD4, DHCR24, NT5E, C9orf40, TNFRSF17, VPS9D1, ITK, METTL25, KCTD2, DXO, TGFBI, LANCL2, EEF1AKMT1, PSD2, SAYSD1, MIMS2, ARHGEF3, PINK1, TUFT1, CST7, ZNF540, CBR3, PLXNA3,
ACTA2, RNASEH2A, PLP2, DKKL1, PRKAB1, SNRNP40, ZBTB49, BCDIN3D, SMNDC1, RSAD2, HERC6, MIRLET7F1, METTL16, ZNF629, SLC11A1, ST3GAL2, ITM2C, RC3H2, LOC100128398, TRABD2B, SLC2A6, PLEKHO2, ADRA2B, RNF123, RWDD2B,
SGPL1, CCDC24, ALS2, LIN54, SCARNA13, PHKG2, POLD1, DPPA4, MYOM2, ADA, CLCNKA, CIMIP2C, RASAL1, EXOC3, B3GALT4, LINC01132, IFI27, CD38, CABLES2, USP17L26, CXorf38, PARM1, TBC1D31, FBXL6, WASL,
ALG6, TRAPPC10, LGMN, DHX8, MAIP1, FCRLB, DORIP1, RBM26, MACO1, C1orf52, CHST7, ALDOB, PHC3, OAS1, TYROBP, PIPOX, RTP5, TGM1, EIF2AK2, HEXIM1, YPEL2, MADD, NAPEPLD, HNRNPF, TTC38,
TNFSF10, PRDM7, ATP6V1D, RAD51AP1, EPHX1, GPAT3, HACE1, SHARPIN, ZNF415, QPCTL, SYS1, DNHD1, HINT2, TTF1, SLC39A10, PUS7L, CABIN1, GALNT15, DEDD, LRRC15, CALCOCO2, ZNF683, SIGLEC14, HOTTIP, HAUS5,
UBAP1, SIRAL1, MPP1, CYP2E1, ZNF112, STAU2, GNB1L, TENM3, LOC441666, CTSO, KLHL24, PIK3CA, SPON1, TCHH, DUSP28, RBPMS2, LYRM4, STX6, PIAS4, HOXA3, LTB4R, SYT11, KATNBL1, ATP2B1-AS1, BAZ2B,
ALKAL2, CCP110, POMT2, C5orf47, ZFHX2, MRPL49, PREPL, SCAPER, PGM2L1, IVD, RBBP7, CSRNP2, CCDC22, GUSBP5, LDLRAD4-AS1, MTRF1, DYRK4, BRF2, GABARAPL1, TASOR, BBS4, MOXD1, PHF6, ANGPTL8, MAGEE1,
ITGA4, ATMIN, UHRF2, SPATA13, TANGO2, TUBD1, SLC35A3, CPD, RPAP2, SEMA4A, ENO1-AS1, CCDC66, PRICKLE2, TUBGCP5, NQO2, UGT8, P3H2

Down-regulated or lower (358):
PELI1, EMILIN2, MTERF3, B4GALT5, METTL22, VTRNA1-2, BMP2, HSPA5, ANGEL1, TMEM127, IGFL3, TRMT61A, UGT2B28, ELAVL1, SLC23A3, SPINK13, MYB, RRP7A, U2SURP, EHBP1, NTPCR, AFAP1L2, KIAA1958, CLEC4GP1, AZI2,
KCTD20, TSPYL1, RBM27, ATOX1, DNAJC25, CIPC, TRPM7, NOLC1, STON1, PLIN2, HES6, POTEC, FRZB, PFKFB4, PNO1, BAGE, TPCN2, HSPA14, U2AF1, ANKAR, SNORA70, ILDR1, RSU1P2, NFKBID, DSC1,
HOOK1, PHGDH, CD70, CYSLTR1, EIF2AK3, GP6, MMP3, MIR223, DPH5, AP4E1, CCND1, PRPS1, ACO1, C1QTNF2, ERO1A, LTA, RCN1, ZFP82, CA13, CENPN, ZSWIM5, CDKAL1, AAMP, EPOP, MYT1,
PEX7, USP17L27, ZBTB43, SCO1, MC1R, LAMA5, CD1C, SNRPD1, PLCH2, ZNF621, IPO9, EME1, NINJ1, RAP2C-AS1, ZDHHC19, NTHL1, GOLGA2P3Y, ZNF157, SAXO1, PRG1, KCTD10, FBLN2, NRROS, BPNT1, CCDC77,
NSMF, CLEC14A, HECW1, SNORA3B, ZNF280C, SNORA51, NR3C2, RILPL2, SLC30A3, BORCS8-MEF2B, DNAJC27, PIEZO2, MORC2-AS1, THG1L, ACP6, MYOM1, MTA2, HLA-DRB1, MRPL52, UGT2A2, ESPNL, HERC2, TSR2, GDAP2, CDR2,
AIMP2, KIF13B, SNORD33, SFXN4, SNORD13, AURKAP1, CFAP96, RPL28, GNRH1, ARL14, TIMM21, PLEKHA7, KLK2, PIGG, CTPS1, MCPH1, DYM, PRTFDC1, ZNF383, HK2, MED13L, MAGI2-AS1, LIN28B, RFWD3, SLC66A3,
GPR153, FLJ41941, RRP12, SEC22B, SNHG9, ZBED10P, MRTO4, PCMTD2, ZDHHC14, ZNF813, GLYR1, ATRIP, LSM3, PHC1, XXYLT1, KLK1, PDE6G, SNORA18, PABPC1P2, GLYATL1, ZNF543, FARS2, FUBP3, MAPK13, BMP4,
SYBU, GPM6A, ZNF350, FSCN1, RNF122, GSDME, CDS2, MIER1, FBXO15, DAXX, LINC00226, HNRNPA0, SMYD3, ACSM4, MMAA, COL5A1, UNC5C, RPP40, UBALD2, ZNF556, ZNF180, BTBD9, TRIP13, AHCY, IFT74,
DLGAP4, TUBGCP4, ASB13, SHPK, TMEM74, KPNA3, GCFC2, DOHH, MMP9, CHRNA6, SAV1, POLR1E, PSMA2, EBI3, DUSP14, MDFIC, METTL1, RPF1, NUP188, CWC27, ZFAND1, RBFA, ZNF281, FAM43A, SLC7A5,
MUC16, HSPH1, SCARNA12, TRIM68, CCND2, LOC100128175, LHFPL4, MIR561, TBC1D10A, REXO1, KCNJ10, LY6S-AS1, OR51V1, SH3RF2, FHIP1A, SOAT1, HNRNPCL2, CYP4V2, DRD5, APPL2, KCNS2, COG6, PGM3, SFT2D3, BCL9,
KIF14, FRMD3, SNORD21, KAAG1, POFUT4, IWS1, ST6GALNAC2, ZDHHC18, PFDN6, IRX2, JCHAIN, ZNF431, MT1IP, PLBD1, MIR155HG, NLRP2, DCAF13, RXRA, DNAJC3, SLC4A7, LRRC4C, VPS37D, AGK, KCNQ1OT1, SLC1A5,
COX17, AJUBA, PUS7, FBXO28, CCDC81, TLCD3A, RNU4-1, AK2, TARS3, LATS2, TOR1B, USP12, GRWD1, ALPK1, SLC35G3, DHDH, OR5A1, ANKRD18DP, GTSE1, OTULIN, HMOX1, KIF26B, SMA4, GTPBP10, H2AC25,
STX11, MAB21L1, PRORP, LINC00853, ALX3, PELO, FAM222B, DLG1, ADARB2, SLC35B3, ERICH3, PHIP, RPL10L, COPZ1, NRAV, PPFIA4, CYB5D1, SNORA11C, FABP5P3, WDR12, BZW2, CLMP, NUDT5, ADAMTS6, SMIM12,
HSD17B10, FUNDC1, CASC15, RDX, GPT2, ATAD3A, MTX2, MZT1, GNAI3, ZNF341, MTHFD1L, LINC00997, RNY5, INTS5, TRIO, ZNF18, TSPOAP1, GMDS, GOPC, C19orf25, ZKSCAN2, SNORD67, TGFBR3, ZNF583, HILPDA,
ZNF502, STUB1, ALKBH7, TMEM185B, ZNF484, NEK6, KISS1R, POLA2
